# CD36

Organism: Homo sapiens
Source: Harmonizome dataset LINCS L1000 CMAP CRISPR Knockout Consensus Signatures
Set type: gene perturbation
Association: gene-gene associations by differential expression of gene A following perturbation of gene B
Measurement: gene expression by L1000 assay

CD36 molecule (thrombospondin receptor). The protein encoded by this gene is the fourth major glycoprotein of the platelet surface and serves as a receptor for thrombospondin in platelets and various cell lines. Since thrombospondins are widely distributed proteins involved in a variety of adhesive processes, this protein may have important functions as a cell adhesion molecule. It binds to collagen, thrombospondin, anionic phospholipids and oxidized LDL. It directly mediates cytoadherence of Plasmodium falciparum parasitized erythrocytes and it binds long chain fatty acids and may function in the transport and/or as a regulator of fatty acid transport. Mutations in this gene cause platelet glycoprotein deficiency. Multiple alternatively spliced transcript variants have been found for this gene. [provided by RefSeq, Feb 2014] (NCBI Entrez Gene Database, 948)

Increased expression (250):
CXCL14, MT1E, BAMBI, BEX1, CFI, UCHL1, HMGCS1, MT1G, MT1H, MME, LRRC17, DAXX, XPO7, C14orf132, KLK10, ADIRF, MT1HL1, CTSD, RGS4, ACAT2, CD93, AOC1, IFI27, MAFB, CLEC11A,
MT1F, RNASET2, NFATC3, XIC, ANPEP, TUBB2B, ID4, SERPINA1, OLFML3, MDK, DOK5, CXCL12, CLIC5, FCGBP, PLK1, PLAT, PYCARD, SLC4A4, LAMP5, MT1X, PHLDA1, KRT14, SPINK1, SPARC, CRABP2,
HTRA1, NT5E, SERPINA5, BGN, LYPD1, PNMA2, MT2A, ITM2C, THBS1, DPEP1, ALOX5, TMT1A, FABP5, NPY1R, GJA1, BBOX1, TMEM176A, ADD3, TWIST1, SERPINB2, TSPAN7, CA2, CYP1A1, DNAJA3, GLDC,
ECM1, SEMA5A, CCN2, MX2, C7, LHFPL6, RBBP8, NID1, TRIM22, FXYD3, LDB2, GPX1, THY1, AKAP12, ASS1, SYBU, PTN, NOLC1, LST1, BPHL, KLK7, TFPI2, BHMT, DPYS, PELI1,
SEC14L1, LY6E, CSRP2, DUSP7, IGFBP5, LAMP3, OXA1L, MATN2, FRZB, GALNT6, CYB5A, RGS5, MUC5B, SCPEP1, TMEM176B, COLEC12, CNN3, IGFBP2, RGL1, XBP1, PTPRZ1, DEFB1, ALDOC, SCGB2A1, ACSF2,
LRP4, FCGR3B, VSNL1, RAPGEF5, VEGFA, LAMC1, RBM34, ARFGEF1, FKBP1B, GATM, ARHGEF6, CEACAM7, NSG1, BCAT2, SCUBE2, SFRP1, ZNF423, WDTC1, FXYD6, IGFBP4, ANK2, FDPS, CAV1, IFITM1, UMOD,
RGCC, PCOLCE, MXRA5, DDAH2, MYH10, ACTA2, CDCA4, ALOX15B, C1orf54, CX3CR1, COL14A1, PKD1P1, TFF3, PRKAR2B, PFKFB3, KLK11, ID3, MX1, PSMD4, ARHGEF10, A2M, COL5A2, JPT1, TRAPPC6A, SNHG32,
ICAM2, C3, ASCL1, LPAR6, H2AC6, PNPLA3, KLK8, EMP1, DIPK1A, ARID4A, IFIT3, CRELD2, ARL4C, MUC5AC, DHCR24, HCK, IFITM2, PF4, FLRT3, CDH11, PLLP, PNMA8A, ATP6V1B1, CLDN10, FGFBP1,
GSPT2, NPIPA1, IL17RB, PITX3, AHNAK, PEG10, LGALS3, OSBPL3, ARHGDIB, IFIT1, THBS2, FCGR2B, EDN1, PDGFRB, IMPDH2, RNASE1, PAPSS2, SST, CLDN5, H2BC5, SIRPA, CDH2, HYAL1, FBXW7, FGFR4,
FXYD2, L1TD1, KRT15, SLC75A1, CLTB, MAB21L2, CFB, SNCA, SEMA3G, HCFC1R1, CDH6, SQLE, IFNAR1, S100A9, TNNT1, CEP15, HLA-DOB, ITGA4, AGTR1, AZIN1, RNF128, CYP4B1, ATP6V1H, NOTCH1, EFNB3

Decreased expression (249):
MAP7, TPD52L1, MAP3K5, PHACTR2, SLC38A1, KRT7, CLU, DUSP2, RAD23B, PERP, PMP22, HERPUD1, KYNU, SPINK2, TMEM158, SSBP2, KRT18, PAX6, TNFAIP3, CXCL13, GNA11, KRT19, RHOBTB3, MOCOS, PRKACB,
MB, AMIGO2, PHYH, PCP4, MAN2A1, HS2ST1, ATP8A1, TSC22D1, CACNB2, TGFBI, METRN, KLF9, CLDN4, EPB41L4B, RHOB, FAM30A, COL4A5, NPR3, DUSP1, ATP6V1D, PBX1, PTGS2, PIP, TSPAN13, ALDH1A1,
PLOD2, CDS1, CHKB, MYO5C, YBX3, SVIL, MAGEA3, LOXL1, CKS2, NACC2, CSRP3, CLGN, NKX3-1, CPA3, PRSS21, MAGEB2, ARL6IP5, GALNT7, CD52, BIK, SFN, CGA, SPOCK1, INPP5A, JUNB,
PIK3R1, TBL1X, WSB2, ITM2A, IL18, AGR2, FBXO11, REEP1, INSM1, GALNT3, ZNF652, LTF, EPCAM, DIO2, PDP1, PLA2G2A, ITPR1, AKR1C3, SIK1, CDCP1, SLC35A3, PDE4D, CXCL5, FCER1A, GNAS,
ABCG1, PDK3, COL15A1, EREG, ZBTB38, PRKCZ, DNASE2, STAT3, SLC37A1, ADARB1, CD69, AHI1, NOTCH2, PPP1R2, HACD1, SHTN1, PFKP, CNR1, BTBD3, YME1L1, GRIA2, SPAG6, CPB1, SIDT1, COL4A6,
ARB2A, KCNK3, PCSK1, PTBP3, TGM2, SYNM, TMEM165, CPD, IFT122, HIRA, KRT8, ZKSCAN1, PROM1, PRELID3B, ICA1, AUTS2, C3orf52, MYO6, SCARB2, ODC1, DSP, DSE, NNMT, GPR37, PTER,
CRTC3, PRAME, PDLIM3, G6PD, PIP4K2A, GARS1, SERPINE2, MAGEA12, VLDLR, SSX1, ZSCAN31, PDE8B, CUL4B, KIF3B, DES, CUX1, TRIB3, NR4A2, GOLGB1, SLCO4A1, FUCA1, MICAL2, MARCHF6, ZNF165, AKAP13,
PLPP2, TUFT1, HMGN5, KLHL24, FTH1, IL13RA2, AP1AR, GPM6A, TULP4, NMU, AMD1, REL, RNF103, AKAP7, TLE2, S100A2, AKR1C2, NDFIP1, GPR88, SPINT2, PLIN3, PPP3CA, ABHD10, LTBP2, HOXB13,
LITAF, GZMA, VAMP8, PPM1H, KANK2, PDE10A, PLAGL1, TES, FRS2, SLC27A2, BCLAF1, CCL19, HGSNAT, TARS1, MED23, RERE, FOSB, MLF1, CDK19, SORT1, SSX2IP, GALNT12, MCM9, SLC7A11, CXCL9,
TFDP2, PCDH9, MTCL1, TUBD1, TMPRSS2, DRC9, TOR1A, GUSBP3, ANO3, DACH1, WFDC1, OAZ3, BSPRY, CTSZ, ERMP1, UBP1, KCNK1, NIBAN1, TRAF5, SPAG1, PLS1, SKAP2, LIMCH1, TNFAIP8

Link: https://ncbi.nlm.nih.gov/gene/948
